# Mechanisms Krüppel-Like 13 Actions GSE148336 1

Organism: Mus musculus
Source: Enrichr library RNAseq Automatic GEO Signatures Mouse
Set type: genes differentially expressed between conditions of a GEO RNA-seq study

Up-regulated or higher (250):
1700123O20Rik, Adh7, Ahsa1, Apba3, Arfip2, Asf1b, Atf6, Atg9a, Atp6v1e1, Rad54l, B9d1, Bbs1, BC031181, Bcas3, Bpnt1, Capn10, Cby1, Ccdc117, Ccdc34, Ccdc86, Cdc40, Cdc6, Cdipt, Cep162, Cetn2,
Cfap36, Cfap410, Cfap418, Chac1, Chordc1, Chtf18, Clcn7, Clspn, Cpeb4, Cpox, Creb3, Crnkl1, Csprs, Ctns, Cwc25, Cyb5d1, Dalrd3, Dbr1, Dbt, Dck, Dclre1c, Ddx20, Ddx27, Ddx49, Ddx51,
Depdc1a, Deptor, Dffa, Dgat2, Dhx16, Dhx8, Dimt1, Dna2, Dnaaf2, Dpp7, E030030I06Rik, E2f2, Eaf1, Edc4, Eif2b1, Eif2b2, Eif2b4, Emc7, Enpp3, Ercc4, Esco2, Exosc1, Faap24, Fem1a, Ferry3,
Fkbp7, Fkbpl, Flad1, Ftsj3, Fuca2, Gcat, Gdap2, Gde1, Gla, Gm8113, Gnptg, Gtf2b, Gtf2f1, H1f0, Hagh, Haspin, Haus2, Haus5, Helb, Id2, Ier2, Ift22, Ift74, Ift80, Imp3,
Imp4, Impdh2, Ints10, Ivd, Kifbp, Kifc5b, Klf13, Klhdc10, Kti12, Lima1, Lpar6, Lrp11, Lztfl1, Lztr1, Mab21l1, Man2b1, Mcm3, Mcm4, Mcm5, Med27, Mitd1, Mknk1, Mns1, Mr1, Mreg,
Mvk, Mybl2, Narf, Ncapd3, Ncapg, Ncbp1, Nceh1, Ndor1, Nek2, Nfxl1, Nme7, Nol6, Nol8, Nolc1, Nphp4, Nsmce3, Nubp2, Orc1, Orc2, Orc6, Ostm1, Paf1, Pask, Pclaf, Pcna,
Pcna-ps2, Pcyt1a, Pgam5, Phospho2, Pik3r3, Pmm1, Pnpt1, Pnrc2, Poc5, Poglut2, Polr1f, Polr1g, Preb, Prpf4, Psmd9, Psph, Pwp2, Qars1, Qpctl, Qsox2, Qtrt2, Recql4, Relt, Rilpl2, Rnf34,
Rpf2, Rps6kb2, Rraga, Rrm2, Rrp12, Sapcd2, Sdccag8, Sec16b, Sec23b, Selenos, Sephs2, Serp1, Setdb2, Sgsm3, Shcbp1, Siah1b, Sirt7, Slc19a1, Slc25a33, Slc25a44, Slc31a1, Slc35f6, Smarcd2, Smn1, Smtn,
Spns1, Spout1, Sptlc1, Stard5, Stk11ip, Stk16, Taf4b, Tbl3, Tctn3, Thop1, Tmem126a, Tmem231, Togaram1, Top1, Traip, Trappc13, Trmt2a, Trmt61a, Trnt1, Trp53inp1, Trub1, Tspan3, Ttc23, Tubg1, Twf1,
Txnip, Ufm1, Usp36, Usp38, Utp14a, Utp15, Vma22, Wdhd1, Wdr12, Wdr3, Wdr35, Wdr7, Wdr90, Wrap53, Xab2, Xrcc1, Zcchc8, Zfp141, Zfp235, Zfp39, Zfp932, Zfp950, Znhit2, Znhit3, Zpr1

Down-regulated or lower (250):
1700025G04Rik, Abcb10, Acads, Actg1, Adcy6, Add3, Ahnak2, Aida, Ak4, Akt2, Akt3, Alad, Amfr, Anapc2, Ankrd52, Anxa7, Arf3, Arfgap3, Arhgap35, Arhgef25, Arhgef40, Arl8a, Armcx1, Armcx2, Atn1,
Atp8b2, Atxn7l3, B4galt2, Bhlhb9, Bltp3a, Bmi1, Brd10, Cacnb3, Casp3, Cd151, Cd248, Chd3, Chd4, Chpf, Ckap4, Clip2, Cmtm4, Cnep1r1, Cnn2, Cnot12, Coro1c, Csk, Ctbp2, Ctdsp1, Ctdsp2,
Ctdspl, Ctps2, Dag1, Dclk1, Dip2a, Dlg5, Dnajc21, Dync1li2, Ehd1, Ehmt2, Elovl1, Emp2, Enah, Endod1, Ergic1, Exoc6b, Faap100, Fam168a, Fam20b, Fermt2, Fhl3, Flii, Flot2, Fnbp1l, Fstl3,
Fxr2, Fyttd1, Gabbr1, Gdf11, Gdi1, Git1, Glis2, Gnao1, Gnaq, Gnl1, Gpr161, Gramd1a, Hcfc2, Hdac7, Hif1an, Hk1, Ifi30, Ifnar1, Ilf3, Inppl1, Itga3, Jak1, Kank2, Kif1c, Kif2a,
Klc2, Klf16, Klhl5, Kpnb1, Lasp1, Limk1, Lix1l, Lrfn4, Lzts2, Maged1, Maged2, Map1a, Map1b, Map4, Maz, Mboat7, Midn, Mink1, Mlec, Mmp11, Pfn2, Msi2, Msl1, Mtmr4, Mybl1,
Myh10, Myo1b, Myo1c, Myo9a, Nab2, Nampt, Ncoa2, Ncs1, Nfe2l1, Nfic, Nfkb2, Nhsl3, Niban2, Nlgn2, Nmt2, Npepps, Nptxr, Nrbp1, Nt5c2, Nudt3, Pacs1, Palm, Parvb, Pcbp4, Pdpk1,
Pea15a, Pgm2, Phf23, Pi4ka, Pias3, Pip4k2b, Pitpnm1, Pja2, Pak1, Plcb3, Plxna3, Plxnb2, Pogk, Ppp1r18, Prkcd, Prmt2, Prss23, Psip1, Ptbp3, Ptgfrn, Ptprf, Tns1, Rab35, Rabep1, Ralbp1,
Rap1gds1, Rarg, Rasa4, Rgs19, Rhog, Rnf11, Rnf2, Rnf24, Rps6ka4, Rps6ka6, Rragc, Rtn3, S100pbp, Samd1, Samd14, Sbf2, Sccpdh, Scrib, Sdc1, Septin10, Septin8, Setx, Sfxn3, Sgpl1, Sh3bp1,
Sh3glb1, Sh3pxd2b, Shoc2, Sin3a, Sirpa, Slc39a6, Slc44a1, Smad3, Smap1, Smarcc2, Smurf1, Spryd3, Srebf2, Stau2, Stk40, Stx2, Stxbp1, Supt20, Tbc1d1, Tcf3, Tead2, Thra, Tinagl1, Tmem120a, Tmem164,
Tmem184b, Tmem41b, Tmem63a, Tmem63b, Trim47, Trip10, Trp53bp1, Tspan9, Tspyl2, Tubb3, Tyro3, Ube2r2, Ube2z, Ube3c, Ubqln4, Vasp, Vat1, Vezt, Vkorc1l1, Wdr1, Ywhag, Zbtb7b, Zmym4, Zyg11b, Zyx

Study: GSE148336
